Gene set: N-Nitrosodiethylamine-34 mg/kg in Saline-Rat-Spleen-1d
Species: Rattus norvegicus
Database: Enrichr library DrugMatrix
Set type: genes differentially expressed in rat or human cells and tissues after a compound
Resource: https://ntp.niehs.nih.gov/drugmatrix/

Up-regulated or higher (317):
Psmb7, Psmb10, Rbm39, Gga3, Tpm4, Txnip, Smpd1, Hadh, Atp1b3, Rps11, Psmb3, LOC641523, Fbxl5, Tyrobp, Arhgap45, Pdrg1, Glul, Pycard, Lck, Serbp1, Psmc2, Coro7, C1h19orf12, Rpl10, Txn1,
Herpud1, Cxcl11, Npc2, Ldhal1, Tent4b, Map2k5, Itm2c, Hck, Ppp1r12c, Ncln, Terf2ip, Rpl39, Lamp1, Swi5, Mmp2, Sit1, Mfge8, Fcna, Ppdpf, Sub1, Cox7a2l, Gpsm3, Mrfap1, Hspe1, Rraga,
Pnrc1, Prkd2, Nptxr, Bcas2, Calm2, Fbln5, Cd36, Vcam1, Rps15, Grn, Inpp5b, Rasa3, Kmt5c, Sdhd, Dpp7, Flna, Nrep, Cyb561a3, Vegfa, Ppp2r1b, Srsf11, Ythdf3, Nap1l4, Cd44, Bsg,
Btbd1, Ccni, Psma2, RGD1561181, Nudt16l1, Hspa8, Selenop, LOC286991, Ibsp, Slco2b1, Stk10, Hnrnph3, Acyp1, Gstt3, Gsta3, Psmc4, Rarres2, L3mbtl2, Psme1, Eif5, Creld2, Septin4, Rassf5, Sparc, Popdc2,
Vsir, Med1, Npm1, Nup153, Rpsa, Taldo1, Rpl10a, Pnrc2, Pdia3, Dhrs1, Tsc22d3, Pklr, Fzd5, Raly, Faap24, LOC120101643, Ppfibp1, Acp5, Ppp1r18, Tagln, Ly86, Itgb2, Hspa5, Cd5, Traf3ip3,
Cxcl10, Il2rg, Tns1, Snn, Myadm, Tuba1b, Tmcc2, Bpgm, Prph, Nlgn2, Irf1, Hsbp1, Cdc42, Rfc1, Copa, Rps19, St3gal6, Anxa1, Rpl12, Csrp1, Eef2, Sert1, Fabp4, Adprs, Tln1,
Arfgef1, Tgfbr1, Ifrd2, Smad5, Slc45a3, Ctsz, Rps10, Ostf1, Gnb1, Ccdc47, Ier2, Tsc22d1, Hnrnpm, Iah1, Ccz1, Rpp14, Adamtsl2, Sash3, Cib1, Dazap1, Psme2, Cd48, Gngt2, Prex1, Cybc1,
C1qc, Slc25a36, Strn4, Cdk11bl1, Cdipt, C1h11orf58, Ctss, Copb2, Pik3cd, Ywhah, Jak3, Plac8, Mesd, Inhbe, Ercc3, Pon2, Abcf1, Baz1b, Furin, Cenatac, Serpinb9, Slc48a1, Trim28, Arhgdib, Acta2,
Etnk1, Pgk1, Snx5, Sft2d1, Mgp, C17h6orf62-ps1, Wipf1, Nubp1, Dnpep, Akr1b1, Gbp2, Uso1, Tram1, Rnaset2, Sdf2l1, Scp2, Pttg1ip, Mrpl17, Sp110, Tbc1d2b, Gdi2, Hmox1, LOC685548, Abi3bp, Tubb5,
Fermt3, Eef1b2, Pfdn5, RT1-DMb, Sesn1, Dlgap4, Sptbn1, Bri3, Ifit1, Mbtps1, Dstn, Cnp, Arhgap27, Igfbp3, Rps20, Srm, Psmb9, Atp5f1a, Hnrnpa1, Rpl23, Adgre5, Erp29, Pdia4, Cd37, Ets1,
Akr1a1, Adora3, Pnp, Limd2, Rsad2, Jchain, Foxa3, Nedd4, Ptprc, Lsp1, Zfp410, Dnase1l3, Myh9, Rhog, Mast3, Mrps23, Clu, Shisa5, Ptcd3, Fmnl1, Vps29, Prdx1, Dock8, Pkn1, Banf1,
Spcs3, Rapgef5, Cmpk1, Selenow, Pum3, Stat2, Nop53, Hip1r, Clic5, Rab3ip, C1qb, Cd63, Srsf5, Tmed2, Apoe, Ep300, Zcchc7, Cd53, Atp5f1c, P4hb, Rab24, Ssr2, Tmem176a, Pgap6, Arap1,
Cert1, Tpm2, Skap2, Cdc25b, Sh2b2, Icam2, Ilk, Il16, LOC100910973, Ankrd10, Cxcl12, Dennd4b, Ltbp4, Eef1g, Ptgds, Lrba, Adamtsl4

Down-regulated or lower (283):
Abcb10 Abcb6 Abhd8 Abi1 Acd Ahcy Alad Alas2 Alox15 Anapc2 Ankrd13c Anp32e Ap2m1 Aqr Arl8b Asic3 Asns Atp2b1 Atp5mf Atp6ap2 Baat Bnip3l Bzw2 Ca2 Carhsp1
Cblb Cbx5 Ccl6 Ccna2 Cd40 Cd74 Cdc45 Cdc50a Cdca4 Cdca8 Cdh1 Cdk1 Cdkn2c Ceacam9 Cfl1 Cggbp1 Chmp5 Ciao2b Cic Ckap5 Cks2 Clcn1 Clec4a3 Clns1a Clta
Cltc Col6a3 Cox5a Cpeb4 Cr1l Ctbp1 Ctla2a Cxxc5 Cyb5a Ddx6 Dhrs11 Dhx38 Dlgap5 Dnajc9 Dohh Dusp7 Dut Dyrk2 Ece1 Eif2s1 Eln Emb Emc3 Fam120a Fam174a
Fancd2 Fbxo7 Fn3k Fth1 Fundc1 Gadd45a Gars1 Gata1 Ggh Ghdc Gins1 Glod5 Gsta2 Gstp1 Guk1 Gypc Haus4 Hbs1l Hdac1 HIAT1 Hif1a HIST1H4B Hk1 Hmbs Hmga2
Hmgb1 Hmgb2 Hmgn1 Hrg Hypk Ikzf5 Il18 Incenp Ip6k1 Katnbl1 Kcnn4 Kdelr2 Kel Kgd4 Kifc1 Kmt2c Kmt5a Kntc1 Kpna3 Lage3 Larp4b Lcp1 Ldha Lig1 LOC120102456
LOC366772 Lsm5 Lypla2 Lyz2 Man1a1 Marchf6 Mcm5 Memo1 Minpp1 Mki67 Mknk1 Mmp14 Mpst Mrpl43 Mrps5 Msl2 Mta2 Mthfd2 Mybl2 Ncapd2 Ndufa5 Ndufb8 Nedd4l Nek7 Nfe2
Nipsnap3a Nsmaf Nup93 Nxt1 Oas1k Orc6 Pacc1 Pacsin2 Park7 Pcbp1 Pck2 Pcna Pcyt1a Pecr Pip4k2a Ppp1cb Ppp3ca Prc1 Prdx2 Prg2 Prmt2ip Prps1 Prpsap2 Prr13 Psma4
Psmb4 Psmd2 Ptpa Ptpn11 Ptpn18 Ptpn6 Pts Rab8b Racgap1 Ran Rapsn Rbbp6 Rbbp7 Rbis Rcor1 Reck Rfx1 RGD1564906 Rita1 Rmnd5a Rnf10 Rnpc3 Rpl13a Rpl32 Rpl35a
Rpl6 Rps17 Rps3a Rps5 Rps6 Rps7-ps20 Rps8 Rrp7a RT1-Da Runx1 S100a4 S100a9 Samd9 Sars1 Sdcbp Sec31a Selenof Septin1 Septin5 Serpini2 Sertad2 Sfr1 Shmt2 Sik1 Slc16a1
Slc40a1 Slc7a1 Slc7a12 Slpi Smap2 Smox Snrnp27 Snrpel1 Sod1 Son Sorbs1 Spon2 Srd5a3 Srrm2 Stk38 Stmn1 Stmp1 Stradb Stt3b Syvn1 Tceal8 Tcp1 Tcp11l2 Tfrc Tjap1
Tmem14c Tmem256 Tmod1 Tollip Tpt1 Trak2 Trnt1 Tsc22d4 Tubb4b Ube2b Ube2j2 Ube2l6 Ube2r2 Ubl3 Ucp2 Uhrf2 Uqcrh Urah Urod Usp18 Usp33 Vamp4 Vdac2 Vdac3 Vdr
Vps51 Wdr1 Xpo7 Ybx3 Ypel4 Zc3h15-ps3 Zfand6 Zfp644
